Organism: Homo sapiens
Source: Enrichr library LINCS L1000 Chem Pert
Set type: genes differentially expressed after treatment with a drug or compound
Resource: https://clue.io/

Up-regulated or higher (60):
ABLIM1, ACKR3, ADH1B, AGL, AK4, AKR1B10, AKR1C1, AKR1C2, AKR1C3, CD24, CHEK2, CLEC3B, CLU, COL14A1, CRIP1, DEFB1, EIF1AY, ELOVL6, EPHX1, FABP1, FABP4, FHL1, G0S2, GFOD1, GPX2,
GSTM3, IFI27, IGF1, IL1R1, INPP4B, ITM2A, KAZN, LAMP5, LAPTM4B, LCN2, LGALS4, LOC100272216, LPAR1, MMD, NME1, NTRK2, OLFM1, PEG3, PFN2, PGM1, PPIF, QDPR, SCD, SCGB2A1, SERPINE2,
SLC1A1, SLC39A14, SOX2, SRPX, SST, STC1, TMEM14B, TPD52, TSPAN7, TTC3

Down-regulated or lower (63):
- ITGA6 (integrin subunit alpha 6)
- AZGP1 (alpha-2-glycoprotein 1, zinc-binding)
- ADI1 (acireductone dioxygenase 1)
- FYN (FYN proto-oncogene, Src family tyrosine kinase)
- MAFF (MAF bZIP transcription factor F)
- WDTC1 (WD and tetratricopeptide repeats 1)
- ASPM (assembly factor for spindle microtubules)
- TRAPPC3 (trafficking protein particle complex subunit 3)
- IGLV2-23 (immunoglobulin lambda variable 2-23)
- CDK19 (cyclin dependent kinase 19)
- NR4A3 (nuclear receptor subfamily 4 group A member 3)
- TFAP2C (transcription factor AP-2 gamma)
- NEBL (nebulette)
- IER2 (immediate early response 2)
- PDLIM5 (PDZ and LIM domain 5)
- TAGLN2 (transgelin 2)
- CORO1C (coronin 1C)
- CDKN1C (cyclin dependent kinase inhibitor 1C)
- ACTG2 (actin gamma 2, smooth muscle)
- MCL1 (MCL1 apoptosis regulator, BCL2 family member)
- CDC25B (cell division cycle 25B)
- BTG1 (BTG anti-proliferation factor 1)
- KIF20A (kinesin family member 20A)
- THBS1 (thrombospondin 1)
- TUBB6 (tubulin beta 6 class V)
- DMD (dystrophin)
- IRS2 (insulin receptor substrate 2)
- PLK1 (polo like kinase 1)
- MT2A (metallothionein 2A)
- COL5A2 (collagen type V alpha 2 chain)
- CAB39 (calcium binding protein 39)
- IGLV3-19 (immunoglobulin lambda variable 3-19)
- CAVIN3 (caveolae associated protein 3)
- HNRNPA0 (heterogeneous nuclear ribonucleoprotein A0)
- C1orf116 (chromosome 1 open reading frame 116)
- KLHDC2 (kelch domain containing 2)
- EIF5A (eukaryotic translation initiation factor 5A)
- C6orf62 (chromosome 6 open reading frame 62)
- NREP (neuronal regeneration related protein)
- TPM1 (tropomyosin 1)
- CENPA (centromere protein A)
- HOXC6 (homeobox C6)
- GABBR2 (gamma-aminobutyric acid type B receptor subunit 2)
- POSTN (periostin)
- ATF4 (activating transcription factor 4)
- CTDSP2 (CTD small phosphatase 2)
- APOBEC3B (apolipoprotein B mRNA editing enzyme catalytic subunit 3B)
- FABP7 (fatty acid binding protein 7)
- JADE2 (jade family PHD finger 2)
- LGALS3 (galectin 3)
- EIF5 (eukaryotic translation initiation factor 5)
- H1-10 (H1.10 linker histone)
- ACP2 (acid phosphatase 2, lysosomal)
- ATF5 (activating transcription factor 5)
- AQP3 (aquaporin 3 (Gill blood group))
- PLCB1 (phospholipase C beta 1)
- SGK1 (serum/glucocorticoid regulated kinase 1)
- MAGEA12 (MAGE family member A12)
- GLUL (glutamate-ammonia ligase)
- UBE2S (ubiquitin conjugating enzyme E2 S)
- GADD45B (growth arrest and DNA damage inducible beta)
- CD55 (CD55 molecule (Cromer blood group))
- PDHX (pyruvate dehydrogenase complex component X)

Set: LJP006 BT20 24H-AZD-5438-0.37
